6Mer Seed Toxicity Micrornas GSE135453 8
Homo sapiens, Enrichr library RNAseq Automatic GEO Signatures Human

Study: GSE135453
Set type: genes differentially expressed between conditions of a GEO RNA-seq study

Up-regulated or higher (250):
PDCD6, CCDC80, TRIM44, F3, ERC1, ODC1, ANKRD52, PIP4K2A, ZHX1, TBC1D23, TMEM65, PPP2R3A, CCNY, RAPGEF2, TGIF2-RAB5IF, RAB21, PTPN1, ZZEF1, TOMM20, NEDD4L, KMT5A, CTNNAL1, SLK, IGFBP3, TAF9B,
ALS2CL, ANXA1, HMGA2, DLG1, PNRC2, PRKCE, KLF5, ATP9A, LBR, DPYSL3, FJX1, LIMA1, CAVIN1, FAM217B, ISOC1, PYGO2, CITED2, PDE10A, GSE1, CMIP, EMP1, TMOD3, DAB2, ADM, LRFN4,
AC013461.1, TGFBR3, FILIP1L, WNT5B, GREM1, MEGF9, HAS2, CCDC85B, NR3C1, EZR, BDNF, NRAS, CYRIB, ZNF860, AK4, INIP, CRY1, MAPKAP1, RASA1, LRIG1, PLSCR4, FAM32A, WDR76, EXT1, TTL,
MEF2A, RAD54L2, SON, PHACTR2, PROSER2, PRR11, VGLL4, SPTLC2, ZNHIT6, ARL1, GFOD1, GDA, AP1M2, FYTTD1, LAMC2, RBMS1, PYURF, KCMF1, LMO7, LARP4, SLC19A1, CALU, RBPJ, PTPMT1, THBS1,
RASSF8, ELL2, L1CAM, PPME1, RAB7A, CRK, PICALM, RBBP4, BIRC3, CNOT7, QDPR, YTHDF3, SBNO1, UCP2, CORO1C, INSYN2B, RABGGTB, MAP3K7CL, SMAP1, NFIB, PSMC1P1, FAM167A, RPTOR, SLC16A9, ENC1,
ITPRID2, DDX18, ANXA3, ATP8B1, TRUB2, TOR4A, LRRC58, MCL1, NRBF2, PDIA4, S1PR1, G3BP2, NSD2, RAVER2, STAG2, FSCN1, SCRN1, PPP3CA, HAPLN1, AKIRIN1, CEP170, RASSF3, CIRBP, ERCC5, GRWD1,
GAS6, CDC42EP3, TSEN15, ELOA, TAPT1, THRB, GATAD2A, CAV1, ADRB2, CENPH, CALD1, LGR5, WSB1, RAPH1, PLEKHA2, CRIM1, EDN1, EHBP1L1, SMURF2, CCDC85C, VAMP7, MSRB3, SEL1L, CCNA1, RNF6,
TPD52, NUMB, RFC1, RTN4, CD9, CPT1A, PLCD3, STMN1, LAPTM4A, PPP1CC, LOX, PTBP2, NFAT5, U2SURP, RIF1, PLS3, RP11-468E2.2, RFK, BANF1, WWTR1, JAZF1, CLDN1, DKK1, CIT, APPBP2,
SBF1, SCAF1, WDR1, EEA1, ARHGAP29, MLEC, SLC7A2, H1-10, GPRIN1, SRPRA, NCAPG2, NUS1, ADD2, MCFD2, STMN3, OPHN1, STX12, KATNAL1, KIF23, AKAP13, PJA2, OSBPL10, CAPZA2, SPCS3, KLHL9,
CDKN1B, GOPC, AFAP1, NSMF, RBFOX2, DCDC2, BUB3, TBL1XR1, ADAMTS1, PERP, JPH1, H3-3A, TXNRD1, DNAJC3, ZFTA, UAP1, C1D, NR2F2, GPRC5A, INPP4B, SEMA3C, MET, PPP2R1B, SEC62, IL18

Down-regulated or lower (250):
SPOPL, TNFRSF10D, DLC1, FKBP4, HSPA1A, NT5DC2, GRINA, CD70, NECTIN2, HLA-A, IL1A, TLN1, SYPL1, EIF2A, MBD1, QTRT1, TFPI2, UBASH3B, TGFBI, YWHAG, TNC, SLC25A37, RAP1B, SLC30A1, POLR2A,
TMEM181, PTGR1, FTL, ETF1, SRPX2, ALDH9A1, ERLIN1, SLC26A6, PALM2AKAP2, FHL2, CELSR2, ARL6IP1, ZC3H14, ASPH, FAS, RP5-850E9.3, SYNPO, MRPL19, MRGBP, NDUFA6, FAP, COL7A1, RNF14, PGGHG, ADAM19,
SHANK3, IL13RA1, GFPT2, KLHL22, LLPH, LTBP3, PLXNB2, ARL8B, RTCA, ECH1, NPC1, XPC, SEMA4F, IL32, ENDOD1, ATL3, SFXN4, BTG3, PLPBP, SLC25A44, MTRNR2L8, GPR180, CTHRC1, HSPH1, HSPA4L,
PKIA, PDIA5, CDH5, TAP1, PCOLCE2, P4HA1, UBE2O, CACNA2D4, CYBRD1, PITPNA, SLC35B3, ADAM17, ETV4, SPEN, CA12, COMMD10, ELAPOR1, TCF7, TNFRSF11B, STK40, UBL7, PRXL2A, MKNK2, ADAM12, DENND2B,
PMM2, CD82, IGFN1, TTC27, FER1L4, ZBTB9, IL1B, RDH11, GNA13, ICMT, METAP2, AARS1, SCARB1, OASL, ARPC4, OSBPL9, NARF, RIMOC1, RP11-977G19.10, HDAC1, PDGFA, TTC3, PBDC1, BLZF1, NRP2,
ACLY, HLA-B, STAT3, WBP1L, RAC2, TUBB3, KRT80, NR2C1, PPP6R1, INHBA, PNMA1, TMEM248, RDX, THNSL1, DTX3L, CTSL, TXNDC5, DDAH1, CAPRIN1, ABCA1, TAGLN2, RP11-49K24.6, UBE2V1, BTG2, PDPN,
GNB1, LAP3, GPX4, TMEM132A, MCAM, ABCC3, FAH, SERPINE1, NPTN, STEAP1, MOB3A, KLHL2, UMPS, EFCAB14, G6PD, FAM3C2P, NDC1, PHGDH, LAPTM5, CNTNAP1, RNF213, STEEP1, TRIP11, CDC42SE2, SERPINH1,
PLOD1, RPAP3, SH2D2A, UFC1, LOXL2, LRP4, KANK2, ADGRG1, TPCN1, SSH1, BHLHE40, ADAM23, ABHD4, BMP1, ECE1, PITHD1, HSPA1B, PLXNA1, ZNF367, FSTL1, PGF, TAF11, HIVEP3, NID1, ATP2B1,
SWI5, P3H3, AKR1C1, LGMN, UBB, TMEM97, CACHD1, PHLDB1, SCLY, CTNNB1, PTDSS2, PAG1, FDXR, YWHAH, PHYHD1, MAP4K2, LAMB1, PPIF, BCAP29, MTRNR2L1, BECN1, ZMAT3, ALDH1A3, TNFRSF10B, RWDD2B,
DNAJB1, MLPH, HNRNPR, GPX3, SNRPC, INO80B-WBP1, NAPG, EMC10, GSDMB, GDF15, RHOBTB1, CEP250, FURIN, PDCD4, SPP1, ERLIN2, SPPL2B, OTUD3, MYO18A, MRC2, SLC39A14, NEMP2, SRD5A3, POLR1G, ACADVL
